Organism: Homo sapiens
Source: Harmonizome dataset CMAP Signatures of Differentially Expressed Genes for Small Molecules
Set type: small molecule perturbation
Association: gene-small molecule associations by differential expression of gene following small molecule perturbation
Measurement: gene expression by microarray

Increased expression (97):
ABHD6 ACSF2 AFG2B ALDH3A1 ANKMY1 ARHGEF1 ARL4C ARVCF ATG12 BAIAP3 BMP5 CAPN9 CCNO CFLAR CIDEB CLMN CORT CTNS DBN1 DSCAM EDRF1 EGR1 ELF4 ENO2 ERCC4
FBXL8 FER1L4 FTO FXR2 FZD7 GAD1 GADD45G GARRE1 GNL3LP1 GSAP GSTP1 HAO2 HMOX1 HUWE1 IGHA1 INPP5B IQCE ITGA8 KATNB1 KDM5A KIF5C LHB MBD3 MED6 MMP16
MPP2 MRM1 MTARC2 MYCL MYO1F NECTIN3 NPFFR1 ORC5 PAWR PIP5K1C PLEKHA2 PPM1F PPP3R1 PVR QTMAN RELN RIN3 RNF39 RPAP2 RPH3AL RPS14 RRBP1 SIX2 SLC7A8 SSX2IP
STAG3L1 STARD3 SYNGR1 TBC1D5 TET3 TLE1 TMC5 TMPRSS2 TNFAIP2 TNFRSF21 TNK1 TRAPPC10 TREX1 TYMS UBOX5 VIPR1 VPS39 WAS WDR55 ZNF137P ZNF16 ZNF419

Decreased expression (99):
- ABCA11P (ATP binding cassette subfamily A member 11, pseudogene)
- ABCB7 (ATP binding cassette subfamily B member 7)
- ABLIM3 (actin binding LIM protein family member 3)
- ACTR3B (actin related protein 3B)
- ALOX12P2 (arachidonate 12-lipoxygenase pseudogene 2)
- ANKRD13C-DT (ANKRD13C divergent transcript)
- ASH1L (ASH1 like histone lysine methyltransferase)
- BPHL (biphenyl hydrolase like)
- C5 (complement C5)
- CASKIN2 (CASK interacting protein 2)
- CASZ1 (castor zinc finger 1)
- CCNT1 (cyclin T1)
- CDK5RAP2 (CDK5 regulatory subunit associated protein 2)
- CDR2L (cerebellar degeneration related protein 2 like)
- CHKB (choline kinase beta)
- CNP (2',3'-cyclic nucleotide 3' phosphodiesterase)
- DDX54 (DEAD-box helicase 54)
- DEAF1 (DEAF1 transcription factor)
- DHX35 (DEAH-box helicase 35)
- DOCK1 (dedicator of cytokinesis 1)
- DRC8 (dynein regulatory complex subunit 8)
- DVL1 (dishevelled segment polarity protein 1)
- EDEM1 (ER degradation enhancing alpha-mannosidase like protein 1)
- EFHD2 (EF-hand domain family member D2)
- EIF5A2 (eukaryotic translation initiation factor 5A2)
- EOGT (EGF domain specific O-linked N-acetylglucosamine transferase)
- ERMAP (erythroblast membrane associated protein (Scianna blood group))
- FAAP100 (FA core complex associated protein 100)
- FBXL15 (F-box and leucine rich repeat protein 15)
- FKBP10 (FKBP prolyl isomerase 10)
- FOSL1 (FOS like 1, AP-1 transcription factor subunit)
- GABPA (GA binding protein transcription factor subunit alpha)
- GPATCH2L (G-patch domain containing 2 like)
- GTF2A1 (general transcription factor IIA subunit 1)
- H2AC14 (H2A clustered histone 14)
- IFT140 (intraflagellar transport 140)
- IFT81 (intraflagellar transport 81)
- IPPK (inositol-pentakisphosphate 2-kinase)
- ITGA2 (integrin subunit alpha 2)
- LRCH3 (leucine rich repeats and calponin homology domain containing 3)
- LRFN3 (leucine rich repeat and fibronectin type III domain containing 3)
- LRRC20 (leucine rich repeat containing 20)
- LZTR1 (leucine zipper like post translational regulator 1)
- MBIP (MAP3K12 binding inhibitory protein 1)
- MBTD1 (mbt domain containing 1)
- MEIS1 (Meis homeobox 1)
- MTA2 (metastasis associated 1 family member 2)
- MYBBP1A (MYB binding protein 1a)
- NALF2 (NALCN channel auxiliary factor 2)
- NAT9 (N-acetyltransferase 9)
- NCAM2 (neural cell adhesion molecule 2)
- NCSTN (nicastrin)
- NRGN (neurogranin)
- PCNX4 (pecanex 4)
- PGGT1B (protein geranylgeranyltransferase type I subunit beta)
- PGM1 (phosphoglucomutase 1)
- PIK3R2 (phosphoinositide-3-kinase regulatory subunit 2)
- PILRB (paired immunoglobin like type 2 receptor beta)
- PLCXD1 (phosphatidylinositol specific phospholipase C X domain containing 1)
- PLD3 (phospholipase D family member 3)
- PLEKHM2 (pleckstrin homology and RUN domain containing M2)
- POLH (DNA polymerase eta)
- PPOX (protoporphyrinogen oxidase)
- PPP1R13L (protein phosphatase 1 regulatory subunit 13 like)
- PTBP2 (polypyrimidine tract binding protein 2)
- PTTG3P (pituitary tumor-transforming 3, pseudogene)
- PYCR3 (pyrroline-5-carboxylate reductase 3)
- RASSF1 (Ras association domain family member 1)
- RNF19A (ring finger protein 19A, RBR E3 ubiquitin protein ligase)
- RTL8A (retrotransposon Gag like 8A)
- RWDD3 (RWD domain containing 3)
- SCML2 (Scm polycomb group protein like 2)
- SCPEP1 (serine carboxypeptidase 1)
- SEC61A2 (SEC61 translocon subunit alpha 2)
- SLC25A40 (solute carrier family 25 member 40)
- SLC4A2 (solute carrier family 4 member 2)
- SLC8B1 (solute carrier family 8 member B1)
- SNAPC2 (small nuclear RNA activating complex polypeptide 2)
- SNUPN (snurportin 1)
- SOX12 (SRY-box transcription factor 12)
- SUSD6 (sushi domain containing 6)
- TCTN1 (tectonic family member 1)
- TM7SF3 (transmembrane 7 superfamily member 3)
- TMSB15A (thymosin beta 15A)
- TOP6BL (TOP6B like initiator of meiotic double strand breaks)
- TRABD (TraB domain containing)
- TRAF5 (TNF receptor associated factor 5)
- TRPM4 (transient receptor potential cation channel subfamily M member 4)
- TUBGCP5 (tubulin gamma complex component 5)
- ULBP2 (UL16 binding protein 2)
- UNC119 (unc-119 lipid binding chaperone)
- VASH2 (vasohibin 2)
- WDR91 (WD repeat domain 91)
- ZDHHC18 (zDHHC palmitoyltransferase 18)
- ZFP30 (ZFP30 zinc finger protein)
- ZFP69B (ZFP69 zinc finger protein B)
- ZNF273 (zinc finger protein 273)
- ZNF324 (zinc finger protein 324)
- ZNF432 (zinc finger protein 432)

Gene set: nordihydroguaiaretic acid-6983
